Set: SR-95639A-1336
Species: Homo sapiens
Database: Harmonizome dataset CMAP Signatures of Differentially Expressed Genes for Small Molecules
Set type: small molecule perturbation
Association: gene-small molecule associations by differential expression of gene following small molecule perturbation
Measurement: gene expression by microarray

Increased expression (99):
- RPL18 (ribosomal protein L18)
- MINDY2 (MINDY lysine 48 deubiquitinase 2)
- SNX2 (sorting nexin 2)
- R3HCC1L (R3H domain and coiled-coil containing 1 like)
- MBTPS1 (membrane bound transcription factor peptidase, site 1)
- SOS2 (SOS Ras/Rho guanine nucleotide exchange factor 2)
- NFYA (nuclear transcription factor Y subunit alpha)
- STC2 (stanniocalcin 2)
- SGSM3 (small G protein signaling modulator 3)
- SIRT3 (sirtuin 3)
- MTAP (methylthioadenosine phosphorylase)
- SRR (serine racemase)
- CAMK4 (calcium/calmodulin dependent protein kinase IV)
- PCGF2 (polycomb group ring finger 2)
- LMAN1 (lectin, mannose binding 1)
- PLK4 (polo like kinase 4)
- ZNF254 (zinc finger protein 254)
- BMP1 (bone morphogenetic protein 1)
- GALNT2 (polypeptide N-acetylgalactosaminyltransferase 2)
- ZEB1 (zinc finger E-box binding homeobox 1)
- XAF1 (XIAP associated factor 1)
- COPA (coat protein complex I subunit alpha)
- RCAN1 (regulator of calcineurin 1)
- PSMD11 (proteasome 26S subunit, non-ATPase 11)
- TAP2 (transporter 2, ATP binding cassette subfamily B member)
- OGA (O-GlcNAcase)
- SNRPN (small nuclear ribonucleoprotein polypeptide N)
- WDR1 (WD repeat domain 1)
- DNAJC13 (DnaJ heat shock protein family (Hsp40) member C13)
- ADCY3 (adenylate cyclase 3)
- DNAJB4 (DnaJ heat shock protein family (Hsp40) member B4)
- PLSCR1 (phospholipid scramblase 1)
- MED28 (mediator complex subunit 28)
- MBTPS2 (membrane bound transcription factor peptidase, site 2)
- CCDC186 (coiled-coil domain containing 186)
- CCDC85C (coiled-coil domain containing 85C)
- PYGB (glycogen phosphorylase B)
- MFN2 (mitofusin 2)
- ST3GAL4 (ST3 beta-galactoside alpha-2,3-sialyltransferase 4)
- GK3 (glycerol kinase 3)
- WASF3 (WASP family member 3)
- PBX2 (PBX homeobox 2)
- PAFAH2 (platelet activating factor acetylhydrolase 2)
- LDAF1 (lipid droplet assembly factor 1)
- VAMP4 (vesicle associated membrane protein 4)
- BTN2A1 (butyrophilin subfamily 2 member A1)
- ZBTB43 (zinc finger and BTB domain containing 43)
- TMEM38B (transmembrane protein 38B)
- EPHB2 (EPH receptor B2)
- COX6A2 (cytochrome c oxidase subunit 6A2)
- SRD5A1 (steroid 5 alpha-reductase 1)
- CSF2RA (colony stimulating factor 2 receptor subunit alpha)
- ROCK2 (Rho associated coiled-coil containing protein kinase 2)
- CYP3A4 (cytochrome P450 family 3 subfamily A member 4)
- HPS1 (HPS1 biogenesis of lysosomal organelles complex 3 subunit 1)
- ITPR2 (inositol 1,4,5-trisphosphate receptor type 2)
- DTNA (dystrobrevin alpha)
- STAM2 (signal transducing adaptor molecule 2)
- U2AF2 (U2 small nuclear RNA auxiliary factor 2)
- TNFRSF10B (TNF receptor superfamily member 10b)
- SLC16A3 (solute carrier family 16 member 3)
- CDCP1 (CUB domain containing protein 1)
- DHRS12 (dehydrogenase/reductase 12)
- SLF2 (SMC5/6 complex localization factor 2)
- RNF6 (ring finger protein 6)
- GTF2I (general transcription factor IIi)
- RUSC2 (RUN and SH3 domain containing 2)
- POFUT1 (protein O-fucosyltransferase 1)
- GLYR1 (glyoxylate reductase 1 homolog)
- RIPK1 (receptor interacting serine/threonine kinase 1)
- RNGTT (RNA guanylyltransferase and 5'-phosphatase)
- SEC24D (SEC24 homolog D, COPII component)
- APP (amyloid beta precursor protein)
- SPATA2 (spermatogenesis associated 2)
- DNAJB12 (DnaJ heat shock protein family (Hsp40) member B12)
- EMILIN2 (elastin microfibril interfacer 2)
- ZNF37BP (zinc finger protein 37B, pseudogene)
- MAP7 (microtubule associated protein 7)
- VARS1 (valyl-tRNA synthetase 1)
- MACF1 (microtubule actin crosslinking factor 1)
- GNAQ (G protein subunit alpha q)
- FCAR (Fc alpha receptor)
- OGFOD3 (2-oxoglutarate and iron dependent oxygenase domain containing 3)
- TINF2 (TERF1 interacting nuclear factor 2)
- BMAL1 (basic helix-loop-helix ARNT like 1)
- ZNF675 (zinc finger protein 675)
- NRP1 (neuropilin 1)
- MCL1 (MCL1 apoptosis regulator, BCL2 family member)
- WDR45 (WD repeat domain 45)
- PDLIM7 (PDZ and LIM domain 7)
- DGKA (diacylglycerol kinase alpha)
- PPP1R7 (protein phosphatase 1 regulatory subunit 7)
- LRP6 (LDL receptor related protein 6)
- CEP152 (centrosomal protein 152)
- NMT1 (N-myristoyltransferase 1)
- DHODH (dihydroorotate dehydrogenase (quinone))
- ILF3 (interleukin enhancer binding factor 3)
- ADK (adenosine kinase)
- FUT8 (fucosyltransferase 8)

Decreased expression (99):
KLHDC4, FOSB, DOLK, ASL, ARFIP2, FBXW7, ZDHHC18, RHBDF2, ECHDC2, STBD1, NPFFR1, ADORA3, TAOK1, BBC3, RNF122, SLC16A10, ZNF573, FES, HPSE, EMSY, TMEM254, ARHGEF3, LMNB1, HERC6, FAM184A,
RHOBTB1, ACVR2B, VASH1, TAF15, ASAP1-IT1, LMBR1L, EPHB6, TMEM242, BTBD18, APOLD1, PRR4, RNF126P1, RFTN1, BAX, TRAPPC14, C11orf21, DPY19L2P2, AURKAIP1, A1CF, ZNF671, LOC202181, PLEKHA5, CIC, TSPOAP1, TNFRSF12A,
ZNF580, ZNF226, NMRK1, PDLIM2, PTRH2, TBC1D17, THRAP3, MICAL3, UBIAD1, ACTR3B, ENO2, PHACTR1, EEF1A2, ANKRD40, ZC3H3, AHDC1, ETV4, CARM1, FHIT, CTAGE9, VILL, ZSCAN5A, RRAS, BPI, CDADC1,
SLC2A6, FAM53B, PPP3R1, POP1, UNC119, DUSP4, SUZ12P1, SIDT1, POMGNT1, INF2, BACE1, GMEB1, SLC50A1, LRRK1, C8orf44, CLCN6, RNF19A, PTCD1, TSPAN32, BST1, MCRS1, SREBF1, ANKZF1, CAPN15
